# CPC002 HCC515 24H-flavoxate hydrochloride-10.0

Organism: Homo sapiens
Source: Enrichr library LINCS L1000 Chem Pert
Set type: genes differentially expressed after treatment with a drug or compound
Resource: https://clue.io/

Up-regulated or higher (31):
- ADGRB3 (adhesion G protein-coupled receptor B3)
- ADRA2A (adrenoceptor alpha 2A)
- AGRN (agrin)
- ARHGAP33 (Rho GTPase activating protein 33)
- ARHGAP35 (Rho GTPase activating protein 35)
- ASPH (aspartate beta-hydroxylase)
- ATF7IP (activating transcription factor 7 interacting protein)
- CADM4 (cell adhesion molecule 4)
- CDK10 (cyclin dependent kinase 10)
- CEP83 (centrosomal protein 83)
- CRY2 (cryptochrome circadian regulator 2)
- DHRS2 (dehydrogenase/reductase 2)
- DNAH3 (dynein axonemal heavy chain 3)
- DNAJC1 (DnaJ heat shock protein family (Hsp40) member C1)
- DOCK6 (dedicator of cytokinesis 6)
- DYNLL1 (dynein light chain LC8-type 1)
- ECEL1 (endothelin converting enzyme like 1)
- EN1 (engrailed homeobox 1)
- ENDOU (endonuclease, poly(U) specific)
- ENSA (endosulfine alpha)
- GZMK (granzyme K)
- HCG4B (HLA complex group 4B)
- HHEX (hematopoietically expressed homeobox)
- HTR5A (5-hydroxytryptamine receptor 5A)
- IGFBP1 (insulin like growth factor binding protein 1)
- IKBKB (inhibitor of nuclear factor kappa B kinase subunit beta)
- JPT2 (Jupiter microtubule associated homolog 2)
- NTRK2 (neurotrophic receptor tyrosine kinase 2)
- RETREG2 (reticulophagy regulator family member 2)
- RFX5 (regulatory factor X5)
- SIRAL2 (SIR2 antiphage like 2)

Down-regulated or lower (63):
- ENPP1 (ectonucleotide pyrophosphatase/phosphodiesterase 1)
- HUS1 (HUS1 checkpoint clamp component)
- PSMA7 (proteasome 20S subunit alpha 7)
- SYNRG (synergin gamma)
- DTNA (dystrobrevin alpha)
- IFI16 (interferon gamma inducible protein 16)
- LAMP2 (lysosome associated membrane protein 2)
- FOXM1 (forkhead box M1)
- RARB (retinoic acid receptor beta)
- HAVCR1 (hepatitis A virus cellular receptor 1)
- ASRGL1 (asparaginase and isoaspartyl peptidase 1)
- ANP32A (acidic nuclear phosphoprotein 32 family member A)
- ATP6V0E1 (ATPase H+ transporting V0 subunit e1)
- ANAPC5 (anaphase promoting complex subunit 5)
- TBC1D1 (TBC1 domain family member 1)
- CEP164 (centrosomal protein 164)
- PHC1 (polyhomeotic homolog 1)
- GYS1 (glycogen synthase 1)
- TAPBPL (TAP binding protein like)
- MVB12B (multivesicular body subunit 12B)
- IMPG1 (interphotoreceptor matrix proteoglycan 1)
- CBLL1 (Cbl proto-oncogene like 1)
- EPS8 (EGFR pathway substrate 8, signaling adaptor)
- C5 (complement C5)
- APMAP (adipocyte plasma membrane associated protein)
- AANAT (aralkylamine N-acetyltransferase)
- CRYGA (crystallin gamma A)
- PMPCA (peptidase, mitochondrial processing subunit alpha)
- FBXO40 (F-box protein 40)
- HUNK (hormonally up-regulated Neu-associated kinase)
- HLA-DRA (major histocompatibility complex, class II, DR alpha)
- ARFGAP1 (ARF GTPase activating protein 1)
- BNC2 (basonuclin zinc finger protein 2)
- HAB1
- MSX1 (msh homeobox 1)
- CDC14B (cell division cycle 14B)
- CACNA2D2 (calcium voltage-gated channel auxiliary subunit alpha2delta 2)
- CNOT8 (CCR4-NOT transcription complex subunit 8)
- KDM4A (lysine demethylase 4A)
- KANSL1L (KAT8 regulatory NSL complex subunit 1 like)
- GNL3L (G protein nucleolar 3 like)
- C2orf68 (chromosome 2 open reading frame 68)
- PTPRC (protein tyrosine phosphatase receptor type C)
- KCNJ12 (potassium inwardly rectifying channel subfamily J member 12)
- PNLIPRP2 (pancreatic lipase related protein 2 (gene/pseudogene))
- CERK (ceramide kinase)
- ZNF132 (zinc finger protein 132)
- ZNF407 (zinc finger protein 407)
- PMP22 (peripheral myelin protein 22)
- SPR (sepiapterin reductase)
- GABBR2 (gamma-aminobutyric acid type B receptor subunit 2)
- NPRL3 (NPR3 like, GATOR1 complex subunit)
- ITGB3 (integrin subunit beta 3)
- PRR16 (proline rich 16)
- NR2F6 (nuclear receptor subfamily 2 group F member 6)
- TRAM2 (translocation associated membrane protein 2)
- DBI (diazepam binding inhibitor, acyl-CoA binding protein)
- MAGI1 (membrane associated guanylate kinase, WW and PDZ domain containing 1)
- NPBWR2 (neuropeptides B and W receptor 2)
- IGHM (immunoglobulin heavy constant mu)
- ST3GAL6 (ST3 beta-galactoside alpha-2,3-sialyltransferase 6)
- DYNC1LI2 (dynein cytoplasmic 1 light intermediate chain 2)
- NPM1 (nucleophosmin 1)
